TFPI2
Homo sapiens, Harmonizome dataset CM4AI KOLF21J CRISPRi Gene Perturbation Atlas

tissue factor pathway inhibitor 2. This gene encodes a member of the Kunitz-type serine proteinase inhibitor family. The protein can inhibit a variety of serine proteases including factor VIIa/tissue factor, factor Xa, plasmin, trypsin, chymotryspin and plasma kallikrein. This gene has been identified as a tumor suppressor gene in several types of cancer. Alternative splicing results in multiple transcript variants. [provided by RefSeq, Aug 2012] (NCBI Entrez Gene Database, 7980)

Set type: gene perturbation
Association: gene-gene perturbation associations by differential expression of gene A following perturbation of gene B
Measurement: gene expression by RNA-seq

Increased expression (206):
PLIN1 TMEM100 GJB3 LRRC56 DAPP1 UCP3 NEU4 GRIA2 RFPL3 PTGER4 GSTM5 OR10A3 AKR1C4 MUC1 PNMA6A RAX SLC35G5 TNNI2 HES7 TNNT3 TM4SF20 TDRD9 OR7A17 BTBD16 SCIN
SPDEF WFDC13 PITX1 OR6B1 IRX1 ZC3H11B LPA TLDC2 PMCH C8orf74 OC90 SPINK13 LRRC63 MUC22 TAS2R19 BMP3 GPAT2 SLC10A6 RP1 SCPPPQ1 C2orf72 SLC2A2 APOBEC3H LMNTD1 UGT1A10
ADRB1 SAG FOXC1 ZNF267 ZNF728 OTOS SPMAP2L ZNF606-AS1 C1orf232 TMT1B CFAP97D2 DNAAF6 ELOA2 PLAAT2 GK3 ABCA9 SHC4 LBHD1 FAM153A GJA3 CD6 ALB SLC6A4 FAM180B SCG2
SDR9C7 ZNF436 ACOT1 ARMC12 PRR4 PIWIL3 PRR18 UBL4B RTKN OR2J1 NXPE1 IRF5 CELF6 EPYC ESYT1 GCOM1 PTGIR KLHL41 OLFML1 SULT2A1 NIPAL4 TCP11X2 CRYBB3 VNN2 C11orf97
C17orf107 APOD MYF6 SUPT20HL1 CSTA CST4 KLHL6 BTNL3 CLEC4D ENTPD8 TEKT1 MYLK2 ORM2 CASQ2 FAM151A PPP1R27 CXorf58 FKBP1C ZNF831 CSF1R CD28 LHX2 GRIN3A HOPX RNF225
KLK12 SIRPG LY96 DOCK5 BCL2A1 CFH TAS2R46 SUN3 ABCA13 MAEL PLGLB1 NUTM2A NR2E1 FOXP3 POTEA GPBAR1 AQP1 DSG3 LRRC31 RNF148 PSMA8 ADRA1B ANXA1 ANKRD33 OR9Q1
PTGDR OR7G2 KRT13 PAG1 NRSN2 LMNB1 CLPX CEND1 CCNB1 PCF11 TPP1 NUMB LRFN2 MYO1G ANKRD63 TRIM35 GEMIN6 TTK TAFA3 ZNF546 NOTCH2NLB FNDC9 RRH LRAT SPAST
SLC44A5 COMMD3 NAA16 FBXO36 LPAR5 HAX1 PPP1CA RALB PGPEP1 SOS1 ATF1 NEURL2 LAMC1 C16orf95 QTRT2 KLC1 BORA PANK4 CLCN3 SAMD1 CTNNA3 TEP1 NUDT15 MPND TM4SF19
PDS5A NT5C2 SMC4 EMG1 PAFAH1B2 ATP6V0C

Decreased expression (118):
PON3, BHLHE41, CDC5L, CSF1, CCDC102A, CLP1, ITPRIP, GPER1, CACNG4, ARHGEF33, HLA-DRA, GLYCTK, DNAI2, PSD4, RPL13A, VPS4A, BSN, SLC9C1, KCNMA1, UHRF2, KY, CDH24, AOPEP, THEMIS2, CATSPERQ,
RGS7, GLIPR1, SMIM26, DACT2, ZNF879, IFNGR1, LIPH, ARSI, ZNF324B, MAP3K7CL, NFKBIL1, GOLGA8R, FRMD1, OR2AG1, NUDT3, ATG9B, TSGA13, BTK, PTX3, SLC23A1, LRRIQ4, PVALEF, ZNF703, EGR3, CNGB3,
LTB, PRDM16, SERPINI2, ESR1, ASAH2, PLAAT4, IGSF10, UPF3B, NMBR, NPR3, THSD1, LRATD2, PLS1, ARL9, PHACTR1, METTL26, XKR9, PPP1R1C, AKAP13, EXO1, FGFRL1, FER1L6, HOGA1, FIBIN, ZFP3,
VPS26C, ATP5F1E, FBXO8, NIFK, APOH, TP63, LETM2, PAIP2, GABRP, RPL15, PUS10, RSPO4, RPL17, ZMYM6, CA2, CCDC62, CNGA4, MRGPRF, SLC2A8, NT5DC2, GSTM2, KAT7, CERS2, ARFGAP2, FAM3B,
WDR24, RTCA, SHQ1, SLC60A1, EIF3I, CACNB3, DPY19L4, CBX1, C4orf33, EIF5A, JMJD4, TSPAN16, DNAJB7, CCDC152, TVP23C, FN3K, ATP6V1G1, CABYR
